Gene set: CRCGN016_MCF10A.TP53.M_24H:B21
Species: Homo sapiens
Database: Harmonizome dataset Carcinogenome Chemical Perturbation Carcinogenicity Signatures
Description: 2-methoxy-3-aminodibenzofuran 11.14 um perturbation at 24 h in MCF10A.TP53.M (Carcinogenome)
Set type: small molecule perturbation
Association: gene-small molecule perturbation associations by differential expression of gene following small molecule perturbation
Measurement: gene expression by L1000 assay

Increased expression (11):
GPER1 CRELD2 ACAA1 C2CD2 TCFL5 EIF1AY USP9Y KDM5D PLEKHJ1 HBA1 SLC25A13

Decreased expression (8):
- PTK2 (protein tyrosine kinase 2)
- PCNA (proliferating cell nuclear antigen)
- PPP2R5E (protein phosphatase 2 regulatory subunit B'epsilon)
- ALDH7A1 (aldehyde dehydrogenase 7 family member A1)
- SMC1A (structural maintenance of chromosomes 1A)
- THAP11 (THAP domain containing 11)
- ATF5 (activating transcription factor 5)
- PRCP (prolylcarboxypeptidase)
